Gene list: LJP005 HCC515 24H-PF-477736-10
Species: Homo sapiens
Database: Enrichr library LINCS L1000 Chem Pert
Set type: genes differentially expressed after treatment with a drug or compound
Resource: https://clue.io/

Up-regulated or higher (62):
DAPK1, MSMO1, KIAA0753, ZFP36, TXNIP, GLA, BMP2, CXCL8, JUND, SOD2, FOXO4, GADD45A, NR4A1, FOSB, RHOB, TSC22D3, CD59, LDLR, SCGB1D2, MAFF, MYLK, MAP1LC3B, KHDC4, PF4, NEAT1,
CXCL2, NSDHL, DUSP5, SERPINB2, ATF3, TIPARP, GEM, TBX3, ISG20, IDI1, CLC, H2BC5, FSD1, H2AC6, BEX1, RGS2, GADD45B, ATP2B1, AREG, BEX4, BTG3, H2BC8, PPBP, INSIG1, SCGB2A2,
H2BC21, PMAIP1, DHCR7, HMGCS1, XIST, HSD11B1, NR4A2, HBEGF, RELB, KIZ, KRT17, EGR1

Down-regulated or lower (77):
PLK1, PLOD2, SLC16A3, TLE1, GJA1, MBNL1, CENPF, ALDH1A1, MGP, TLR4, SCNN1A, ARL4C, DDIT4, LAMB1, PODXL, PSRC1, PLAAT3, NEDD9, MYOF, NUAK1, LGALS1, TRIM2, KIF20A, MEF2C, FGFR3,
TGM2, C3, CAVIN3, MPZL2, KIF14, RBP4, EPCAM, PPARG, CP, EGLN3, TGFBR2, CRLF1, FCGBP, LGALS3BP, EPB41L4B, IMPA2, AKR1C3, EFEMP1, FABP4, SEL1L3, EPHB2, KRT18, USP1, HSPA1A, SORL1,
COL5A1, FXYD5, AGR2, NMU, SLC37A4, HMGN3, MUC16, PHACTR2, CCNA2, A2M, TOP2A, ID1, PHGDH, CENPA, REG3A, BPIFA1, GRB7, LOX, TGFBI, ASPM, FABP5, CDH1, IGFBP3, MID1, CKB,
WWTR1, PLA2G2A
